Organism: Homo sapiens
Source: Harmonizome dataset DeepCoverMOA Drug Mechanisms of Action
Set type: drug perturbation
Association: gene-small molecule associations by differential expression of gene following small molecule perturbation
Measurement: protein expression by mass spectrometry

High expression (99):
ABHD4, RBM20, PCBD1, SPIN4, HYLS1, PACRGL, ADCY9, PLSCR3, CBLL1, RNF13, BORCS5, TFAP2E, ARMC7, ZNF594, TRIM37, ALKBH7, NFKBIE, PLD6, STK17B, RCAN1, YBX3, ZNF320, SGSH, MTSS2, S100A2,
MAST3, SLC19A2, TATDN2, KAT5, MYT1, ENTPD7, REV1, ZNF362, TSPAN33, SPRED1, PDP2, ACD, COQ4, PHF1, SLC39A7, ANKRD39, RTEL1, WSB1, DCLRE1C, RNF26, BTBD7, ADIPOR1, ZFP37, APBB1, IP6K2,
TNFRSF6B, SERPINB8, TP73, MSX1, GPBP1, KDM4C, COMMD8, NKAPD1, PHLPP1, ZDHHC3, PIH1D1, DLG1, DESI2, KLF10, ENC1, UBE2C, EIF4G1, RASSF2, MCRIP2, USP48, SNIP1, TMEM9, SPTA1, RGS12, SYTL3,
CCDC138, CEP152, COMMD3, NABP1, SNTA1, CCDC117, ELOB, C7, NFATC3, ZFAND5, LINS1, GREB1, HIF1A, ARL5B, SP100, PPFIA3, KDM3A, PPP1R15B, PSMD4, METTL6, AURKAIP1, ABCB1, ARHGAP42, ADGRV1

Low expression (99):
- LMOD1 (leiomodin 1)
- FGA (fibrinogen alpha chain)
- FN1 (fibronectin 1)
- GGACT (gamma-glutamylamine cyclotransferase)
- VWA5B2 (von Willebrand factor A domain containing 5B2)
- DUS4L (dihydrouridine synthase 4 like)
- NDFIP1 (Nedd4 family interacting protein 1)
- ZNF689 (zinc finger protein 689)
- GRAMD4 (GRAM domain containing 4)
- ZNF267 (zinc finger protein 267)
- WDR25 (WD repeat domain 25)
- MT-ATP6 (mitochondrially encoded ATP synthase 6)
- ZNF714 (zinc finger protein 714)
- ZNF532 (zinc finger protein 532)
- DAP (death associated protein)
- PNPO (pyridoxamine 5'-phosphate oxidase)
- CCDC110 (coiled-coil domain containing 110)
- TCTN1 (tectonic family member 1)
- RUNX3 (RUNX family transcription factor 3)
- TMEM59 (transmembrane protein 59)
- TNFRSF12A (TNF receptor superfamily member 12A)
- ADGRE2 (adhesion G protein-coupled receptor E2)
- IKBKG (inhibitor of nuclear factor kappa B kinase regulatory subunit gamma)
- ITGA1 (integrin subunit alpha 1)
- NOL12 (nucleolar protein 12)
- BCAM (basal cell adhesion molecule (Lutheran blood group))
- CMC1 (C-X9-C motif containing 1)
- PLGRKT (plasminogen receptor with a C-terminal lysine)
- PSMB9 (proteasome 20S subunit beta 9)
- RNFT2 (ring finger protein, transmembrane 2)
- ATXN7L3B (ataxin 7 like 3B)
- CCDC32 (coiled-coil domain containing 32)
- NEU3 (neuraminidase 3)
- JAGN1 (jagunal vesicle mediated transporter 1)
- GJB3 (gap junction protein beta 3)
- LMLN (leishmanolysin like peptidase)
- ADPRH (ADP-ribosylarginine hydrolase)
- TANK (TRAF family member associated NFKB activator)
- ZC3HAV1 (zinc finger CCCH-type containing, antiviral 1)
- ROR1 (ROR family WNT receptor 1)
- INPP5J (inositol polyphosphate-5-phosphatase J)
- MRPS14 (mitochondrial ribosomal protein S14)
- RAP1B (RAP1B, member of RAS oncogene family)
- SUCO (SUN domain containing ossification factor)
- ZBTB41 (zinc finger and BTB domain containing 41)
- RNF167 (ring finger protein 167)
- ZNF623 (zinc finger protein 623)
- HBA1 (hemoglobin subunit alpha 1)
- DEPTOR (DEP domain containing MTOR interacting protein)
- SYNE3 (spectrin repeat containing nuclear envelope family member 3)
- TMEM102 (transmembrane protein 102)
- FAM133A (family with sequence similarity 133 member A)
- SLC6A6 (solute carrier family 6 member 6)
- ZNF672 (zinc finger protein 672)
- TRNP1 (TMF1 regulated nuclear protein 1)
- FRK (fyn related Src family tyrosine kinase)
- NDUFA8 (NADH:ubiquinone oxidoreductase subunit A8)
- PUS10 (pseudouridine synthase 10)
- ATP5IF1 (ATP synthase inhibitory factor subunit 1)
- SLC35A5 (solute carrier family 35 member A5)
- ZNF276 (zinc finger protein 276)
- CCDC82 (coiled-coil domain containing 82)
- AXL (AXL receptor tyrosine kinase)
- PLEKHH1 (pleckstrin homology, MyTH4 and FERM domain containing H1)
- LRP11 (LDL receptor related protein 11)
- ITGA7 (integrin subunit alpha 7)
- MSH5 (mutS homolog 5)
- VSIR (V-set immunoregulatory receptor)
- SLC1A1 (solute carrier family 1 member 1)
- SMAP1 (small ArfGAP 1)
- RCN1 (reticulocalbin 1)
- CCDC158 (coiled-coil domain containing 158)
- LAPTM4A (lysosomal protein transmembrane 4 alpha)
- NCKAP1L (NCK associated protein 1 like)
- DENND5A (DENN domain containing 5A)
- ZNF335 (zinc finger protein 335)
- HDDC3 (HD domain containing 3)
- ARPP19 (cAMP regulated phosphoprotein 19)
- JRK (Jrk helix-turn-helix protein)
- XRCC5 (X-ray repair cross complementing 5)
- F13A1 (coagulation factor XIII A chain)
- C12orf57 (chromosome 12 open reading frame 57)
- GCDH (glutaryl-CoA dehydrogenase)
- ZNF282 (zinc finger protein 282)
- REPIN1 (replication initiator 1)
- TOMM5 (translocase of outer mitochondrial membrane 5)
- FBXL8 (F-box and leucine rich repeat protein 8)
- ABLIM2 (actin binding LIM protein family member 2)
- KSR1 (kinase suppressor of ras 1)
- PEX26 (peroxisomal biogenesis factor 26)
- DNAH14 (dynein axonemal heavy chain 14)
- TCOF1 (treacle ribosome biogenesis factor 1)
- PDCD4 (programmed cell death 4)
- ZNF264 (zinc finger protein 264)
- APOE (apolipoprotein E)
- SCD (stearoyl-CoA desaturase)
- CMTM6 (CKLF like MARVEL transmembrane domain containing 6)
- CKM (creatine kinase, M-type)
- ACTR1B (actin related protein 1B)

Gene list: Rifaximin
Link: https://pubchem.ncbi.nlm.nih.gov/compound/6436173
